Organism: Homo sapiens
Source: Harmonizome dataset NIBR DRUG-seq U2OS MoA Box Gene Expression Profiles
Set type: drug perturbation
Association: gene-drug perturbation associations by differential expression of gene following drug perturbation
Measurement: gene expression by RNA-seq

Increased expression (58):
- RPL18A (ribosomal protein L18a)
- RPL13A (ribosomal protein L13a)
- RPL28 (ribosomal protein L28)
- RPS10-NUDT3 (RPS10-NUDT3 readthrough)
- CST3 (cystatin C)
- PRAMEF8 (PRAME family member 8)
- RPS9 (ribosomal protein S9)
- TIMP1 (TIMP metallopeptidase inhibitor 1)
- RPS5 (ribosomal protein S5)
- RPL18 (ribosomal protein L18)
- C12orf57 (chromosome 12 open reading frame 57)
- LY6E (lymphocyte antigen 6 family member E)
- FAU (FAU ubiquitin like and ribosomal protein S30 fusion)
- COX5B (cytochrome c oxidase subunit 5B)
- RPLP2 (ribosomal protein lateral stalk subunit P2)
- RPLP1 (ribosomal protein lateral stalk subunit P1)
- C19orf33 (chromosome 19 open reading frame 33)
- RPS19 (ribosomal protein S19)
- RPS13 (ribosomal protein S13)
- BLOC1S1 (biogenesis of lysosomal organelles complex 1 subunit 1)
- SCAND1 (SCAN domain containing 1)
- CCDC121 (coiled-coil domain containing 121)
- RPL15 (ribosomal protein L15)
- RPL37 (ribosomal protein L37)
- TAGLN (transgelin)
- VPS28 (VPS28 subunit of ESCRT-I)
- RPS3 (ribosomal protein S3)
- RPL31 (ribosomal protein L31)
- PHPT1 (phosphohistidine phosphatase 1)
- SMIM29 (small integral membrane protein 29)
- MZT2B (mitotic spindle organizing protein 2B)
- MRPL13 (mitochondrial ribosomal protein L13)
- LGALS1 (galectin 1)
- FES (FES proto-oncogene, tyrosine kinase)
- SSR4 (signal sequence receptor subunit 4)
- NOC4L (nucleolar complex associated 4 homolog)
- MZT2A (mitotic spindle organizing protein 2A)
- RPS28 (ribosomal protein S28)
- DNPH1 (2'-deoxynucleoside 5'-phosphate N-hydrolase 1)
- TAF10 (TATA-box binding protein associated factor 10)
- TRIM49D2 (tripartite motif containing 49D2)
- RPS17 (ribosomal protein S17)
- MIEN1 (migration and invasion enhancer 1)
- CHLSN (cholesin)
- TMEM200A (transmembrane protein 200A)
- TMSB10 (thymosin beta 10)
- TRIP6 (thyroid hormone receptor interactor 6)
- RPL39 (ribosomal protein L39)
- RPS2 (ribosomal protein S2)
- UQCR11 (ubiquinol-cytochrome c reductase, complex III subunit XI)
- RPS21 (ribosomal protein S21)
- NDUFA11 (NADH:ubiquinone oxidoreductase subunit A11)
- NAA38 (N-alpha-acetyltransferase 38, NatC auxiliary subunit)
- KRT81 (keratin 81)
- RNF181 (ring finger protein 181)
- RPL19 (ribosomal protein L19)
- CISD3 (CDGSH iron sulfur domain 3)
- SLC12A7 (solute carrier family 12 member 7)

Decreased expression (9):
- EIF3C (eukaryotic translation initiation factor 3 subunit C)
- HNRNPA2B1 (heterogeneous nuclear ribonucleoprotein A2/B1)
- BTF3L4 (basic transcription factor 3 like 4)
- DHX38 (DEAH-box helicase 38)
- TUBB2B (tubulin beta 2B class IIb)
- ADNP2 (ADNP homeobox 2)
- KRT10 (keratin 10)
- VAPA (VAMP associated protein A)
- CISD1 (CDGSH iron sulfur domain 1)

Gene set: AA-99-HG96_1uM
Dose=1uM, Amperozide, Dopamine D2 Antagonists;5-HT2A Antagonists targeting HTR1E, HTR1F (Novartis, 73333)
Link: https://pubchem.ncbi.nlm.nih.gov/compound/73333
